# Doxorubicin-3 mg/kg in Saline-Rat-Kidney-5d

Organism: Rattus norvegicus
Source: Enrichr library DrugMatrix
Set type: genes differentially expressed in rat or human cells and tissues after a compound
Resource: https://ntp.niehs.nih.gov/drugmatrix/

Up-regulated or higher (289):
Gpx3, Aspg, Pklr, Abcb6, Cdv3l1, Echs1, Arhgap8, Mbd3, Gstt3, Adra1b, Ghdc, Cdipt, Ephx2, Cyp4f6, Azgp1, Jade1, Rere, Rpl10a, Cubn, Cuta, Psmc2, Tnf, Ahcy, Nherf1, Isca2,
Khk, Tns1, Srrm2, Inhbe, Ephx1, LOC100125365, Ibsp, Slc17a5, Itm2c, Tmt1a, Nptxr, Pmpca, Smad5, Map2k5, Fhl1, Sms, Msrb1, Cyp2e1, Pcyt1a, Araf, Rps8, Itpa, Nomo1, Ehd2, Tmem150a,
Churc1, Tpt1, Banf1, Mpp1, Atp2b1, Sult1a1, Sec31a, Zdhhc16, Cisd3, Dapk1, Rest, Cyb5a, Furin, Ankrd13c, Slc22a18, Hipk2, Bmp4, Slc3a1, Slc22a2, Ces1e, Pde2a, Numb, Nit1, Gclc, Sert1,
Crat, Unc5a, Asic3, Secisbp2l, Msl2, Ptcd3, Kcnt1, Pcmtd2, Phldb1, Rpl12, Ivd, Capn15, Per1, Slc13a2, Cryab, Alad, Swi5, P2rx2, Mpnd, Macrod1, Mrps5, Use1, Vipr1, Pip5k1c, Mag,
Acaa2, Isg20l1, Decr1, Pitpnb, Rab11fip3, Cxcl12, Glyatl2, Camk2n1, Wbp1l, Gstp1, Nat8f3, Hrg, Dcxr, Cox18, Wdr13, Plpbp, Rps6, Xylb, Gda, Tst, Tcp1, Nipsnap1, Dcn, Ftcd, Cpd,
Bckdhb, Fam76a, Cp, Amfr, Pdia3, Psmc4, Fbxo21, Slc19a1, Nrbp1, Gstt1, Fmo1, Phlda3, Stt3b, Napa, Hnrnpm, Rpl39, Kmt2b, Tln1, Igfbp2, Dgat2, Cbx6, Faap24, Prelid1, Nop53, Tmem51,
Haao, Rab11a, Phb2, Arf5, Rpl29, Atp1b1, Mxd4, Bpnt1, Dpp4, Cdhr5, Fbxo9, Puf60, Ndufb10, Pmm2, Cdkn1c, Btf3, Mif, Eef2, Rufy3, Usp2, Adh1c, Cib1, Acaa1b, Slc22a12, Rai14,
Snn, Slc6a18, Spp1, Cdkn1a, Exosc5, Ppm1f, Klc4, Plpp3, Rps3a, Rpl23, Tpsb2, Sptbn1, Osgin1, Vps25, Acadvl, Psmd11, Mgat1, Slc25a10, Pxmp4, Ptgds, Entpd4, Psmb3, Pah, Ak3, Agpat1,
Pbld1, Acads, Ppfia4, Sars1, Odc1, Erlin1, Pck1, Cd74, Pnpla2, Vdac2, Baat, Pcsk7, Scnm1, Son, Cx3cl1, Mtarc2, Aadat, Mccc1, Clk4, Rnpep, Adra2b, Gnmt, Chd1l, Mpst, Sulf2,
Tmem252, Man2c1, Orm1, Selenbp1, PTHR1, Slpi, Fst, Apoe, Psmc1, Pts, Rps20, Gsta3, Dab2ip, Slc6a12, Lrpap1, Thnsl2, Cyp1b1, Wfdc2, Upb1, Isyna1, Med25, Retsat, Gnb1, Hspa8, Atp5mc2,
Fxyd2, Oplah, Hpn, Ip6k1, Adora1, Dnpep, Btbd2, Ccr5, Nfib, Spp2, Plec, Pgcka1, Chst10, Bdh2, Eif4a1, Plcg1, Slc44a4, Rbis, Glb1, Echdc2, Hand1, Sparc, Mgat3, Ddc, Vim,
Rap1gap, Agxt2, Mgmt, Gc, Sostdc1, Gamt, Mmp2, Larp4b, Gldc, Txn1, Ezr, Prodh1, Nr1h4, Gss

Down-regulated or lower (311):
Abhd17c Acadm Acsm2 Acta2 Adi1 Adora3 Aif1 Akr1a1 Alas2 Alb Aldh6a1 Ammecr1l Anapc11 Anp32a Apcs Apoo Arf4 Arid2 Arl2bp Aspa Atp5f1a Atp5f1c Atp5mc1 Atp5mc3 Atp5mf
Atp5pb Atp5po Atp6ap2 Atp6v1a Atp6v1c1 Bcap31 Bkgd Bmal1 Bola3 Bri3 Bud31 Bzw1 C13h1orf116 C18h18orf32 C1qc Ca2 Calb1 Calm2 Calml4 Canx Ccdc47 Ccl6 Ccn2 Cd63 Cdc42
Cdc50a Cdh1 Ceacam9 Cela1 Ces1c Chchd3 Chmp5 Chtopl1 Ciao2a Cisd2 Clic4 Clpx Cltc Cltrn Cmbl Cmpk1 Coa5 Col4a5 Comt Cops9 Cotl1 Cox14 Cox19 Cox7b Cpeb4
Cpped1 Cpt1a Crym Cryz Cstb Cth Ctsl Ctss Cxxc5 Cycs Ddit4l Defb1 Degs1 Dek Dio1 Dlat Dohh Dpp7 Dram2 Dusp7 Eci3 Egf Ehd1 Eif2s1 Eif2s2
Enpep Epcam Eps8 Ermp1 Ethe1 Fads1 Fahd1 Fos Fth1 Fuca1 Fuom G6pc1 Gadd45a Gal Galnt11 Gatm Gdi2 Ggh Glod5 Gpha2 Gpm6a Grhpr Gsta2 Hadh Hadhb
Hao2 Hbs1l Hmgn1 Hnmt Hp Hsbp1 Hspe1 Htra1 Iah1 Id2 Idh3g Igfbp5 Igsf11 Inmt Inpp5f Itgb1 Ivns1abp Kat2b Kcna2 Kgd4 Kifc1 Klk1b3 Lactb2 Lamp1 Ldha
LOC302085 LOC682398 LOC685548 LOC690109 Lrp2 Lyz2 Mal2 Manba Mcee Me1 Mpc1 Mrfap1 Mrpl15 Mrpl16 Mrpl18 Mrps23 Mrps33 Mrps35 Msmo1 Mtch2 Mtmr6 Nap1l4 Ncbp1 Ndrg1 Ndufa5
Ndufaf8 Ndufb11 Ndufb8 Ndufs2 Ndufs7 Nek7 Nit2 Nlgn2 Nme2 Nnt Npc2 Npm1 Nrep Pabir1 Park7 Parp16 Pawr Pcbp1 Pdcd6 Pdcd6ip Pecr Perp Pfdn1 Pgam1 Pgap6
Pgrmc2 Plac8 Plau Plekha1 Plekhb2 Pnrc1 Pnrc2 Popdc2 Ppa1 Ppm1b Ppp1ca Ppp1cb Ppp1r1b Prdx1 Prdx2 Prkar2a Prph Prxl2b Psat1 Psmb7 Psph Pyroxd2 Rab17 Rab29 Rab5if
Ran Rarres2 Rbp1 Rfk Rfx7 RGD1561181 RGD1565157 Rhoa Rhoc Rnf5 Rpl32 Rpl6 Rps10 Rps11 Rps17 Rps19 Rpsa Rraga Rrp7a RT1-Da Rtl8a S100a4 Sc5d Scoc Sdhb
Sdhd Selenof Selenop Serf2 Sesn1 Slc16a1 Slc25a3 Slc25a30 Slc45a3 Slc4a4 Slc66a2 Slc6a8 Slc7a12 Slc7a9 Slco1a1 Smtnl2 Snw1 Snx2 Snx3 Snx6 Sod1 Srsf11 Srsf5 Ssr2 Stmn1
Sult1c2a Sypl1 Tacr1 Tagln Tagln2 Tbca Tff3 Tfrc Tgm2 Thada Timm23 Tln2 Tmed2 Tmem14c Tmem256 Tmem50a Tpcn1 Tpm4 Tpp1 Trim35 Tsc22d1 Tspan3 Ttc1 Tubb4b Tyrobp
Ube2b Ugdh Umod Uqcc2 Uqcrc2 Uqcrh Vdac3 Vps29 Wwc2 Ywhah Zfp36l1
